BRD-K20696416_NVP-AEW541_MCF7_24_h_3.33_um
Homo sapiens, Harmonizome dataset LINCS L1000 CMAP Signatures of Differentially Expressed Genes for Small Molecules

Set type: small molecule perturbation
Association: gene-small molecule associations by differential expression of gene following small molecule perturbation
Measurement: gene expression by L1000 assay

Increased expression (23):
1060P11.3, ANKRD36B, C14orf132, CCNG2, EFNA1, FBN2, HBP1, MBTPS1, MT1E, MT1F, MT1G, MT1M, MT1X, NOP53, OPHN1, PLAC8, PSD3, RBP4, RPL31, SCD5, SELENBP1, SELENOP, TMT1A

Decreased expression (7):
- RRM2 (ribonucleotide reductase regulatory subunit M2)
- RGS2 (regulator of G protein signaling 2)
- CCNE2 (cyclin E2)
- CYP1B1 (cytochrome P450 family 1 subfamily B member 1)
- TUBB6 (tubulin beta 6 class V)
- ENO1 (enolase 1)
- ATG3 (autophagy related 3)
